Organism: Homo sapiens
Source: Enrichr library LINCS L1000 Chem Pert
Set type: genes differentially expressed after treatment with a drug or compound
Resource: https://clue.io/

Up-regulated or higher (70):
- DNASE1L3 (deoxyribonuclease 1L3)
- ASGR1 (asialoglycoprotein receptor 1)
- RASGRP2 (RAS guanyl releasing protein 2)
- DYNLL1 (dynein light chain LC8-type 1)
- CACYBP (calcyclin binding protein)
- CAPRIN1 (cell cycle associated protein 1)
- ATOSB (atos homolog B)
- PROS1 (protein S)
- CHRM5 (cholinergic receptor muscarinic 5)
- PIGF (phosphatidylinositol glycan anchor biosynthesis class F)
- KHSRP (KH-type splicing regulatory protein)
- SHTN1 (shootin 1)
- CAPN10 (calpain 10)
- AKR1C2 (aldo-keto reductase family 1 member C2)
- DNAJB5 (DnaJ heat shock protein family (Hsp40) member B5)
- ADO (2-aminoethanethiol dioxygenase)
- ITIH4 (inter-alpha-trypsin inhibitor heavy chain 4)
- OAT (ornithine aminotransferase)
- PTPRB (protein tyrosine phosphatase receptor type B)
- CLCNKB (chloride voltage-gated channel Kb)
- NR0B1 (nuclear receptor subfamily 0 group B member 1)
- CLEC16A (C-type lectin domain containing 16A)
- ARFGAP2 (ARF GTPase activating protein 2)
- CEBPD (CCAAT enhancer binding protein delta)
- CXCL11 (C-X-C motif chemokine ligand 11)
- PTK2B (protein tyrosine kinase 2 beta)
- PTPN2 (protein tyrosine phosphatase non-receptor type 2)
- CCDC144A (coiled-coil domain containing 144A)
- HPRT1 (hypoxanthine phosphoribosyltransferase 1)
- EDEM3 (ER degradation enhancing alpha-mannosidase like protein 3)
- ARID5B (AT-rich interaction domain 5B)
- PLS1 (plastin 1)
- CASKIN2 (CASK interacting protein 2)
- ERG (ETS transcription factor ERG)
- NRXN2 (neurexin 2)
- RENBP (renin binding protein)
- DNMT3L (DNA methyltransferase 3 like)
- CALM1 (calmodulin 1)
- CFLAR (CASP8 and FADD like apoptosis regulator)
- DDB1 (damage specific DNA binding protein 1)
- FAM30A (family with sequence similarity 30 member A)
- SLC35F2 (solute carrier family 35 member F2)
- AMDHD2 (amidohydrolase domain containing 2)
- ANKRD12 (ankyrin repeat domain 12)
- NFIB (nuclear factor I B)
- TAF1A (TATA-box binding protein associated factor, RNA polymerase I subunit A)
- ADD3 (adducin 3)
- CCR1 (C-C motif chemokine receptor 1)
- ME2 (malic enzyme 2)
- ECHS1 (enoyl-CoA hydratase, short chain 1)
- NOP14-AS1 (NOP14 antisense RNA 1)
- NPRL3 (NPR3 like, GATOR1 complex subunit)
- SOS2 (SOS Ras/Rho guanine nucleotide exchange factor 2)
- EPN2 (epsin 2)
- AAGAB (alpha and gamma adaptin binding protein)
- EPS15 (epidermal growth factor receptor pathway substrate 15)
- DTL (denticleless E3 ubiquitin protein ligase adapter)
- PKIG (cAMP-dependent protein kinase inhibitor gamma)
- CLN3 (CLN3 lysosomal/endosomal transmembrane protein, battenin)
- EP300 (EP300 lysine acetyltransferase)
- TCP11L1 (t-complex 11 like 1)
- CD81 (CD81 molecule)
- CRB1 (crumbs cell polarity complex component 1)
- TRAPPC6A (trafficking protein particle complex subunit 6A)
- ACKR4 (atypical chemokine receptor 4)
- ATP2A2 (ATPase sarcoplasmic/endoplasmic reticulum Ca2+ transporting 2)
- CD84 (CD84 molecule)
- C5 (complement C5)
- NR0B2 (nuclear receptor subfamily 0 group B member 2)
- DNAJC9 (DnaJ heat shock protein family (Hsp40) member C9)

Down-regulated or lower (130):
DEGS1, CIAO3, EFCAB14, CLK4, ITCH, ARSD, ANGPTL4, REEP5, TIMM17B, ARHGAP44, DLGAP1, PLEKHH3, KNOP1, GART, CGREF1, BCL7A, KDSR, DDX27, RRP12, CDKN2D, AASDHPPT, SMNDC1, LSR, PARP1, ATP5MJ,
ANK2, ACTR5, ADI1, ADRB2, NALF2, PTPN21, GBX1, RAI14, CTTN, HLA-DRA, DENR, CD47, PTPRK, CNOT4, HLA-DPA1, PSMG1, CES3, ARMC8, SNCA, JMJD6, RXYLT1, DPY19L2P2, KIFBP, LAGE3, ZC2HC1C,
CCDC40, PRAMEF11, AKT1, PIP4K2B, RPL39L, COA1, SMAD3, COBLL1, OXCT1, BCKDHB, ARAP3, CD86, CHD9, HGF, H2AC4, NRG1, ATN1, HAO2, PSME2, SPTAN1, CNGB3, C6orf62, EED, MYL9, C2CD2,
CD6, PTPRA, ARL1, GABBR2, DCP1A, DUSP3, LINC00652, GUCY1A2, OPLAH, PIN1, BCL6, ASS1, AOX1, CRYBB1, CCNC, GALNT1, IL1R1, FOLH1, GAL3ST1, TRAPPC13, HAUS6, SATB1, IL1B, AMH, ALDH7A1,
GABRE, FXYD7, EHF, DNPH1, ABCD1, TGFBR2, CPNE3, ADM, GRK3, GABRG2, AMD1, RBM15B, H2BC5, GK, CD33, CDKL5, TPD52L2, EXOSC4, CRK, EID1, TSLIG2, GFI1B, SHB, ADAM5, ABHD2,
ANKHD1, CCDC33, CASP7, IL27RA, HSPA1A

Gene list: CPC014 VCAP 24H-p5172-10.0
